Set: GSE168401 2 V 0 HARMINE HUMAN
Species: Homo sapiens
Database: Enrichr library RummaGEO DrugPerturbations 2025
Study: GSE168401
Set type: genes differentially expressed after treatment with a drug or compound
Resource: https://rummageo.com/

Up-regulated or higher (785):
PLPBP BRI3BP IFT56 SEC31B CDC42EP3 DNHD1 TTI1 ASF1B ANAPC1 USP19 MTCL2 POLE STK16 UTP4 FABP5 CPSF3 USP40 INPP5D SLC30A9 ST6GALNAC5 C21orf58 ACTMAP FOXRED2 PPOX MTAP
ZNF648 ZNF75A TOP3A NPC2 IGFBP7 PEX11G LIMK2 ANXA3 LRR1 NCOR2 GABBR2 CDCP1 TDP1 DNAI4 ADAMTS17 ACAA1 SDHAF4 MGAT5B RBM15B BTBD2 STMN2 SIK2 P4HTM HROB KNTC1
PCBP2 DDX39B TCTN2 RRP7A UCK1 FRMD6 CHAF1A MEGF10 ARL4C NCAPH SELENOO CENPX DFFA ANKK1 MTUS1 LRRC3 ZBTB25 CCDC137 ABCB10 BCL2L1 BCL2L11 MUS81 MYCBPAP FBXL18 MN1
PKMYT1 CDH11 CCDC163 PLEKHD1 SIPA1L1 MACROH2A1 EXD3 LYPD6 PDE5A TFDP2 ZNF860 NMRK1 UACA IRF2BPL RBL2 SF1 RNF34 ARHGEF18 GLYR1 KIAA1549L NT5DC3 E2F1 NBEAL2 ACP6 TMEM187
HCFC1R1 SPMIP1 POLK EIF4EBP2 EIF2S1 RGMA INF2 IDNK DYNC2I2 DPYSL2 EPHB1 ARL2 ITGA2 MCM5 PIGL NMNAT1 KICS2 NELFE MIMS2 KRT6B MTMR10 MTHFD1 UBXN11 MEN1 PHYHD1
PAEP MIB2 HDAC3 SLC30A4 NME6 CBY1 RNPEPL1 CHRM4 LPCAT1 FANCD2 NSMCE4A TPM4 POLA2 CNIH4 PARD6G PAQR4 COLEC10 RTL10 EMP2 HHIP OAT DNAJA3 EIF2AK4 GTF2IRD2B SCG5
OGFRL1 CPSF7 KLF6 HAUS8 KCNJ15 YJU2B NRM SMIM29 XRCC3 MCCC1 MRPL49 PIGS SPPL2B ACD SORBS3 TAC3 ERFE SMARCE1 EIF4H RUSC1 C8orf33 NIPSNAP1 SMYD4 SLC25A48 CPAP
RAD54L CFAP70 CPNE1 FBLN7 ITPRIP WEE1 RMI2 SF3B4 CFAP54 EPHB6 MAF FOXM1 SAFB GAS6 HMBS FAM220A PRPF40B CTDSP1 DCLRE1B IFT22 TRIM66 TTC17 TNXB LRATD1 LRRC8A
HUNK TGFB2 PXMP2 NLRP4 BRICD5 COX15 AUTS2 KIF17 PTGR2 NPTXR C1orf56 MAVS TOMM34 MYL12A GEMIN6 MRPS16 LEFTY1 COQ6 TENM2 ITGA3 MECP2 IGFL3 CDCA5 MCM7 CHAF1B
ZNF530 CDCA7 FBF1 ABTB1 AXL NAA80 TK2 RNF39 MRPL53 RNF135 CHMP2A MTRR ADCY1 THOC6 AFDN GALNT10 CABLES2 TMEM183A OXA1L MYL9 DYRK4 NSD2 C12orf76 LOXL1 CMTM3
SERTAD4 PHLDA1 CCM2L ABCG1 FAM120AOS IPO9 GPS1 TMEM140 SEMA4D H1-7 GALNT18 GSDMB PLXNA1 DALRD3 HASPIN CHERP ZCCHC14 ARMH1 SLC38A1 OSBPL10 LYRM1 MYBL2 FOSL1 ENOSF1 BRME1
SH3RF3 TBC1D8 F13A1 SHROOM3 SRR FANCA TGFBR2 RUNX2 NUCKS1 MKNK2 POU5F1 ESM1 MT1E FSBP RNASEH2A PGF FES METTL26 CNN3 DDB2 GSTCD PLLP STK24 MECOM C17orf75
CTDSPL BRD7 DUOXA1 NEK8 NDOR1 RABL2A WRAP53 GRIN2C PDLIM4 WDR27 CYB5R5 SURF1 DRC4 BEAN1 FAM86B2 CARHSP1 PLCB3 PCED1B RCC1 FLNA TBC1D5 HDAC7 RWDD2B CDC6 PAQR6
PARP16 FOXRED1 ACTN4 SCD5 RORA PIGZ TGFB1I1 EZR SESN2 CDC45 ACTR1B MCM3 TALDO1 TONSL USP1 CASTOR1 PGAM4 RAD9A NSG1 SMCHD1 MRPS33 ANKS6 CCDC25 RBL1 FLOT1
SMC1A SMPD4 TMEM158 WDR54 MRI1 SUCLG1 RNPS1 C2orf68 SOWAHC C1orf35 GGA3 FAM120B ARPIN-AP3S2 SDC1 DCBLD1 NLE1 NXN ZC3H7B DGCR8 ANKRD9 REEP1 TMEM208 MSRB3 TRIP13 NOG
TPPP3 SLC5A2 ATP13A2 CDC16 SIGMAR1 GIT1 CUEDC2 DYNLT2B SLC2A10 SEPTIN11 TMEM222 THEM6 TPM1 ZNF33B DRP2 VWA5B2 STOML1 CNN2 CDC23 TSTD1 PKN3 MYH7B SNAPC1 RUSF1 MOBP
MORC4 MTG2 SLPI NSD3 DENND6B PLPP4 IQGAP3 SCN4B ZNF185 IGFL2 NCKIPSD DUSP10 CRYL1 KIFBP USP32 TFDP1 RHBDD2 RNF167 PODXL SGK1 NTRK2 DAAM2 PPCDC TRIM28 PTK2B
POC1A STX10 KRT81 NPAS2 SEC61A1 IGFBP4 KCNH3 ACAD9 MEF2B FAM86B1 KRT80 NEK9 ABCC3 ACOD1 CD59 GPAA1 TAGLN CEP76 RNF157 EXT1 ATG4B C13orf46 SNX17 POLR1A NCAPH2
ZCCHC9 KCNAB3 PTPRU RABL2B C5 MRPL38 NTSR1 SHISA2 NHS FHL2 PHGDH ITGB3 ZNF362 SORCS2 KIF24 RBPJ P4HA2 NF2 DSN1 ARHGAP1 SART1 NCK2 ARHGAP29 CD274 HOMEZ
FAM120C TCF19 ZSWIM9 IFT140 CSNK2B BBOF1 CALD1 NDC1 LMF2 VCL PPP3CB ARL6IP4 PLD2 HADH PRDM1 LRRC20 GID8 CST1 FEN1 RHOT1 CKLF XPC FBLN1 PYCR3 VWA7
EME1 MORN1 FANCM EDN1 ENKD1 RANBP10 FGFR2 HCN1 WDR76 DNAJC4 RGS5 LCAT MGLL TYMS TSPAN3 RESF1 BTG1 MKS1 SLC25A15 LGI4 CMTM4 CD72 TRPV1 DCBLD2 DHFR
SRGAP2 ANKRD10 LRATD2 SPNS2 SLITRK6 MICAL2 TKFC CA14 BACE1 TMOD2 TCEA2 CETN2 LRRC23 TUBB6 PCDH1 RBKS SERPINA2 TGFBI POLD2 OBSL1 C15orf40 ICMT BCKDHA DTYMK RASGRF1
KBTBD12 EEF1G NME1-NME2 LTA4H METAP2 TMEM154 IGFL1 CMTM1 EPX PEBP1 ACTN1 MXRA7 HAUS5 CBX5 TTLL3 ALDH6A1 SMOC1 NACC2 RAP1GAP2 TOX4 FUCA1 PMEPA1 OVGP1 PCSK5 TBC1D1
MGAT5 POLD1 MTFP1 VPS72 TEAD1 RAD52 TNFRSF13C SMC3 KYAT1 ALG9 RTL5 KLHL22 CDC25B TTC7B CEP78 DRD2 SIPA1L3 GINS2 PFKL SHISA9 ENDOV MROH8 SLC35B1 SMIM19 PEX10
PPP5C ELF4 POFUT1 PLXNA2 PRAG1 VAMP3 DCAF10 APEX1 BTG2 LIN7A EFCAB12 NUP85 LSR ZNF473 PEX6 PHF2 RPGRIP1L DDN SLC2A11 SAP30L MYO1A CST4 NEDD4L CPSF1 DISP2
TIMELESS FANCG FADS2 TMEM86B COL6A1 MRRF ARHGEF28 XRCC1 CCDC34 CEP95 CFAP263 DLST GTF3C2 CAP1 UBA1 FBXO4 UBE3B SCAF1 GFUS CLSTN2 PRPS2 ACTA2 LSM4 LIMS1 CDCA7L
HRAS NUTF2 PEMT WDR1 XTBD1 ATP2A3 SARM1 HMGCL DDX41 RANGAP1 WNK4 CCS AMIGO2 PLXNA4 F2R PEX26 YBX3 CYP2U1 FAM234A FAM20C ERRFI1 MRPL37 MRM2 EMD PRDX2
THBS1 SLFNL1 EI24 WDR90 CYP4V2 METTL17 WDR31 ZSCAN25 CHTF18 PTPN9 MCM4 GUCD1 TRIM35 G0S2 RAP2B GPC1 ACRBP MDH1 COG4 PCDHGC5 LTA DCP1B CAPN13 TK1 RECQL4
NDUFAF3 VPS4A CENPQ SCN5A MOSMO SLC14A1 CHURC1 SCD DYNLL2 ELP4 CHCHD3 FZD4 RECQL5 CLDN5 SFRP1 NUP93 GPS2 IFRD2 CUL7 PIGV ACER2 CENPP FBXL6 MIF4GD ZNF395
COA5 SH3RF2 TMEM45A BMP4 DNPEP RFC5 LRRC45 MTX1 SPRY4 GSTM2 IRS1 GMPPB HIRIP3 NUDC F3 UNG ANAPC16 PRSS2 GRAMD4 FCRL4 TRPV6 ZNF862 UBASH3B NPIPB2 SNAI2
HS1BP3 KRT75 SCRIB SPACA9 POLDIP2 SLC25A39 STK39 FRG2 INTS1 SNAP29 MAU2 FBXW2 TUBGCP5 SNX18 CCDC57 SERPINE2 ATP6V0A2 CX3CR1 KANSL1 DCTN2 DPCD PANK2 SUV39H1 PGM5 TSR2
GSDME ZFP90 MMS19 SH3BP4 SLC38A10 ATRAID NANOS1 LSMEM2 DOCK9 PIDD1

Down-regulated or lower (989):
DSE, DNASE2, LMBR1, DMXL2, PCDHB11, PLSCR1, CYP27A1, NDUFAF7, LRBA, ABCB4, RASGRP3, FUT4, SCPEP1, YARS2, P3H1, UBQLN2, C1S, BLACAT1, FAM171B, KIFAP3, GLG1, NCOA7, MARCO, ARHGEF2, MED22,
PIK3CA, ITGAM, FHDC1, HMGCS1, FBLN5, NECTIN2, SIRT1, LRP8, EIF4A2, SLC16A1, ATPAF2, RNF103, HMGCR, CHMP2B, ASS1, SLC2A14, TWNK, USF1, STAT6, NBPF1, C1R, CLDN12, MFSD1, HAVCR2, SERPINB7,
DDX46, NFASC, HBB, PCDHA11, OGFOD3, PWWP3B, NR1D1, CCDC32, TMTC1, PIK3AP1, BBS9, BAG2, FAM177A1, UXS1, LDLR, HGSNAT, NOMO2, YPEL5, UBFD1, ATP6V0A1, FDFT1, NCK1, ZPR1, ZC3H15, UGDH,
EVA1C, FUCA2, ARMCX5, CCDC91, MYO7B, ERP44, GPR162, PRMT5, SCRN1, ELOF1, FZD9, NAV1, IFIT2, MAP2K4, SSR1, ATP6V1B2, RSPRY1, NBR1, XIRP1, CADPS2, VNN2, UNC13B, CMTM6, GTF2B, RPE,
SEC24D, ZKSCAN2, OAZ1, OLFML3, TGM4, TOP1MT, ZC3H12C, TTC23, MORF4L2, BIRC6, SLC35D2, STAT1, SBDS, PMF1-BGLAP, SEC14L2, PAPSS2, LIMA1, ABAT, TSLP, SACK1G, SUSD4, BORCS7, WBP1L, CDK5R2, CORIN,
BCLAF1, PLEKHG3, ZFP69B, COG6, PPT1, CLU, TTC14, TAPBP, SH3BGRL, CACNG8, NAV2, GNPNAT1, TAF11L14, NCEH1, GRAMD1B, PNKD, RALGAPA1, EPB41, PSMD11, GALNT15, AEBP1, SLC18B1, COL1A1, TUBA4A, CA8,
VCP, AQP3, RDH13, TOR1AIP1, IL31RA, CECR2, GCNT2, PREPL, LINGO2, GBA1, IDI1, SMAD3, DHX15, TERF2IP, CYP4F11, TRMT10C, AP3B1, BCL2L13, NAB2, WDR48, TXNRD1, ERBB2, HYAL2, OTOGL, TENM1,
ABCC4, CHGB, CALCOCO2, SOAT2, GKN1, NAP1L2, GOSR2, FAT4, KRT7, ARHGEF7, CEP70, BRSK1, EEF1E1, KCNJ8, ANK3, TSLIG3A, HHAT, KLK6, ACADVL, COL11A1, RHOQ, ACLY, FASTKD2, DPYD, GPSM3,
ERAP1, IFIT5, PSMC6, PBDC1, RPUSD4, C1orf216, RAB5B, PRKCI, SELENOK, KDM4C, EIF1, CST7, IFIT3, ATXN7L2, COL12A1, DTNA, LAMA1, PANX1, ADNP, ITSN1, RASSF3, AMOTL2, MSMO1, LRIG1, RAP2C,
NKIRAS1, VPS41, ATP2B4, PCDHB10, CHRD, NOMO1, CKAP4, HMCN1, LPAR5, ISG20, DIP2B, STAU1, DCHS1, CNOT12, SPIN3, PON2, SGMS2, TFPI2, GPX8, PVR, CD163L1, PCDHB14, HEXIM1, IREB2, TMEM43,
CCPG1, SPRING1, HMBOX1, APOL3, TBC1D10C, ZNF644, NOCT, ARL14, SMG7, PTPRN, PCOLCE2, ELL2, ZBTB33, NUS1, DHCR24, GNAL, MAT1A, KLK10, PCCA, NAA25, SYT2, RANBP6, AFAP1L2, VCPIP1, PTPRA,
RAB26, WNT7B, SP140L, GDI1, OGDH, NIPAL1, PPY, ITPR2, KDM1B, CLSTN1, RABEP2, HBEGF, PHF23, ACTC1, HSPG2, USP15, DOP1B, RGS4, KIF1A, TRERF1, GLMN, H2BC21, KPTN, KDM6B, OASL,
CD53, DNAJC3, FSTL3, SRPX2, CASP7, STING1, SEPTIN6, TIPE1, GFPT2, BCHE, DYNLL1, NHSL2, NFE2L1, LAMC1, SUSD5, H2AC6, EBI3, CAVIN1, PCDHB6, CREM, BSDC1, TSPAN17, SCGB1D1, DERL1, GNAQ,
KDM2A, RPF1, PCDHB15, COL6A5, RBM7, EXOC7, LMO4, GSR, USF3, AGPAT1, RASSF9, BCL11A, PLCB2, TGIF2, ZMYND8, IGF2BP2, CALHM5, DIAPH2, SERTAD1, SMIM30, NUCB2, PI4KA, UPRT, SMARCAD1, IFI16,
DRC9, SUSD1, BCL2L2, KRT79, CAV1, ADGRE2, KCNAB2, PLEKHA4, ADI1, MAFK, CNTNAP1, SEMA3E, ZNF784, GFOD2, WDR77, TAGLN2, CNTN4, FAM107B, SYDE2, C19orf33, TRIO, SMIM3, ANK2, CPNE4, BEX5,
ENTPD7, ARHGEF25, COQ10B, SCFD1, SFPQ, LYSMD3, HEG1, BEND7, NFKBIA, CLEC1B, TAF13, CLSTN3, ACVR1, IL32, SAMD9L, TARS1, HBD, PRCP, DNAJA2, TNFRSF9, CTTNBP2NL, PCGF3, HELB, PLOD2, NEURL3,
ATP6V1H, PAX7, INAVA, MTDH, VOPP1, ANXA1, SSTR2, PSMA4, MYO18B, CLDND1, CHRNA9, SP100, NOC3L, BAG1, DSPP, UAP1, ZHX1, CCNDBP1, PHTF1, EVI5, RAMP1, ABCB1, PARP9, DDX60, BTN2A1,
TMTC2, KCTD7, CHRNA5, IDH1, NXPE3, MTMR2, CHD1L, UNC13A, ETV5, RCN1, TMEM53, FYB1, CDC42BPA, ELOVL6, TANK, TFPI, DSTYK, TDP2, ACHE, GDNF, MCRS1, ENPP2, TM2D1, TSPYL2, LDB2,
CTSS, ZDHHC23, HSPA5, NPTN, SMG1, GABRG1, C2CD2, ISG15, CD55, TNFRSF1A, PTPN7, PROC, ADIPOR2, AGL, PIP4K2C, MAP1B, ATP11B, HSPA13, CLIC2, PDZD11, FTL, PCDHA10, MRPS35, PSMD12, DPF3,
GTF3C6, COL5A2, TRMT2B, TIMP1, RASA4, CARNMT1, ESCO1, HTR3A, PCNX1, CHRNB1, SMIM10L1, IFIH1, RAB6A, SPIN4, TMX3, MTMR6, MGST2, THY1, SSU72L6, SAA2, TMX2, ZDBF2, PCDHB5, BAZ1A, TMT1B,
KBTBD2, PLEK, FKBP14, PARP8, SMPDL3B, PIAS3, ATXN1, RALGAPA2, TFE3, IKBKE, NFKBIE, DNAJB5, VEZT, SEL1L, XKR4, PLIN3, DNAJA1, TNFRSF12A, ADAM28, TBPL1, KIAA1217, GSPT2, KREMEN2, SYNJ1, WDR26,
CCDC181, UBR2, ZNF207, ATP2A2, EMC7, ITPR1, SPAG7, TRANK1, SLC2A3, PTS, GBP4, METAP1, RPL22L1, KCNK6, ARMH4, DGKG, AMPD3, RC3H2, CARS1, DSG2, BATF2, VEPH1, UBE3A, IL4R, MAP3K7CL,
BMP1, MFGE8, IL2RB, BPGM, SLC25A46, QTMAN, EXT2, FDPS, B4GALT3, GSN, CRLF3, AKIRIN1, CYB5R4, TYW3, PRR13, BTN3A3, ADGRE5, GPNMB, CAPN5, RAB9B, AIFM2, DNAJB12, H2BC5, GDPD1, CA2,
CAMK1D, STAMBP, GABARAPL1, TAF11L7, GSTM4, TRRAP, CA13, AREG, PJA1, YTHDC2, CCN2, APOL6, CFAP251, NFKB2, C1D, TIAM1, LRPAP1, BPNT1, EXTL2, ARL6IP5, GPM6A, RNF103-CHMP3, BIRC3, SLC41A1, ITGA7,
GTPBP2, CLPX, ZBTB41, SPRYD4, FNDC3A, ATP6V1D, KDM5B, EHD3, HSPB8, PPP2R2C, PDGFD, SLC39A7, TIMM17A, BCL11B, SERPINE1, RCAN1, NBEAL1, ALDOC, PTDSS1, EXD2, EMC1, PROS1, TIMM10B, ACADM, PRKG1,
IL1R1, SLC7A6, MLLT11, CPEB3, PRDX1, PLA2G4C, ITGBL1, GBE1, MTRF1L, CSNK1G3, CLCN4, SLC12A6, PARP14, POU3F3, HNRNPK, TMC6, BTN2A2, MAPRE2, FKBP3, ARID4B, CHD3, GSTK1, XPOT, UBE2Z, PJA2,
ALPK2, MEFV, SYT12, POMGNT1, ATOSB, FUNDC2, SEL1L3, FNDC3B, LIPH, N4BP2, NFE2L2, CD69, FGD6, MAN1A2, PBX2, VCAM1, GLRX3, SLC36A4, IRAK2, SNPH, IDS, TANGO6, PAPSS1, RASEF, ALPK1,
SPAST, ANKRD44, EIF3J, GJA1, TP53BP1, B4GALT4, LRRN1, RIMBP2, IL18, SENP7, BRWD3, PCDHA6, TRIM21, TUSC3, CCDC82, RBM47, JDP2, MMADHC, IL27RA, SPPL2A, BAZ2B, MINAR1, HBP1, RUSC2, HERC6,
NDUFA13, GPD1L, RIPK2, SCARB1, PGM2, TMEM268, PDIA3, ZMPSTE24, MPP7, ABL2, ATL1, PRRC2C, GCNA, CLINT1, TCN2, PBXIP1, TMEM184A, LMAN1, MYCBP2, ZC3H12A, ST3GAL2, ERC2, MEPCE, GCLM, FGFRL1,
H2BC4, UBL4A, ADAMTSL2, JKAMP, INTS7, BBX, CDC14A, ABCC9, CHMP7, DELE1, GNS, ADGRE1, OSER1, OSGIN1, DGLUCY, PLIN4, APOL2, CTNNB1, PDHB, SLC39A11, PLXDC1, SUSD6, GOLGB1, SLC44A3, NCAM2,
FRK, ITGB5, ATF7IP, ECT2, TACC2, STARD3NL, LRCH2, MGAT4C, PTGFRN, ITGAX, VPS13A, CYP7B1, LGI2, FAM13A, RB1CC1, MAFF, EPHB2, MIDEAS, CTTN, B3GNT3, GLB1, DDIT3, ZDHHC2, PSME4, EIF6,
TSPAN1, INTS10, JCAD, SLC6A9, TRPC4AP, TRIP12, OLFM2, DNAJC1, PRUNE2, H4C15, PUM3, WDR41, GLP2R, REL, SLC25A24, NSDHL, PIK3R3, H2BC11, STXBP3, SLC25A32, MGST1, SLC7A8, FXR2, DUSP2, SATB2,
NDRG4, PSMC4, MAP3K6, PFN2, SEPHS2, CCDC80, CLIP3, APOL1, B3GALNT1, CCDC148, PLBD2, TFEB, SAT2, LRRC8D, MAP3K13, GPA33, SIX4, TMEM265, ADAMTS3, ATP7A, NEU3, CREB3L1, TNFRSF10B, HNRNPL, CASP4,
GSE1, WARS1, CADM1, SVBP, LMAN2L, WASHC2C, PFKM, DPP3, EPAS1, NCOA1, STT3B, EIF4G2, STARD13, TLR6, PRR9, TAF11L10, DDHD2, UBR3, TOP2B, CHMP4B, SUN3, LRRC8E, UBE2Q1, ENPP4, IGLON5,
UBR5, MANBA, SLC35A5, B3GNT5, FGGY, ADAM17, KIAA0040, TRPM2, SLC50A1, CSRNP1, ISY1-RAB43, KDM4A, SYNPO, FBN1, GOLGA8B, NCAPG, CDHR1, TLR1, TSPYL1, IL7R, MBD5, ENTHD1, KLHL4, TMF1, SH3TC1,
UGP2, DYNC1LI1, GDPD5, GALNT14, VMA12, TVP23C-CDRT4, KAT6B, TRADD, IL23A, UTP3, TAX1BP3, CEACAM1, H1-2, RNFT1, MINDY1, TBKBP1, IFITM3, AAK1, RNF121, TEAD2, HOXB9, PTPN13, ADGRG1, NEGR1, TET2,
TPK1, SLC17A5, SPNS1, NCF2, ZNFX1, STARD4, SRXN1, TLR3, C1QTNF1, SAMD8, GPBP1L1, SPX, APOBEC3B, SPTB, CNPY3, TSPAN9, CARD8, IFIT1, SGPP2, CD82, ZFYVE27, SLC8A2, LPGAT1, FASTKD1, HECW2,
IDH3A, MMP19, SLC2A4, LDHD, DDX5, DOK5, SERTAD2, ATP6AP1, ACP2, KCNK3, TAX1BP1, SEH1L, SF3B3, PIGN, IGSF8, MCTP1, EGR1, OTUD4, PCLO, MAP2K3, ATP10D, PPP3R1, PAPPA2, IGF2R, PTGS2,
RAP1GAP, MMP9, ADCY7, CDKAL1, PPP1R9A, LIPK, VDR, BTN3A2, SORL1, NFYA, CXXC4, ERG28, U2AF2, TRPV3, SMAD1, HEATR6, IL11, SQLE, PER1, RPP40, ST6GALNAC3, TET3, ITGA5, SLC26A1, CYP1A1,
SEMA3A, ARTN, KHDC1L, RASA4B, ZNF697, CALU, CLOCK, SLC37A1, STX11, CXCL8, ZFP91, CADM3, RBFOX1, NAV3
